# CPC006 RMUGS 6H-px12-30.0

Organism: Homo sapiens
Source: Enrichr library LINCS L1000 Chem Pert
Set type: genes differentially expressed after treatment with a drug or compound
Resource: https://clue.io/

Up-regulated or higher (65):
AGO2 ALPK1 APOC4 APPBP2 ARID5B ASGR2 ATP2B2 ATP5F1D ATP5MJ ATP6V0A2 ATXN2L BRCA2 BTN2A2 CACNA1I CDC27 CDHR1 CEP83 CHD7 CIRBP CLN8 DBH DDX28 DHRS7 DKK3 DNAJB4
EIF4B EPB41L1 EZH2 FAM149B1 GNA11 GOLGA2 GTF3C2 HEBP1 HLA-DMA HNRNPM HSPH1 HUNK ICOS ITGB3 LAP3 MAP2K2 MEIS3P1 MTMR7 NBR1 NCR3 NEUROG3 NPBWR2 NR0B1 NR0B2 NR2F6
NREP NUSAP1 OLFML2B PHGDH PNLIPRP2 PTK2B PTMA RARB ST3GAL6 SYK TAF1A TCERG1 TSKU UBQLN2 XBP1

Down-regulated or lower (57):
ZNHIT3, DPYSL4, DHX9, ZNHIT2, ZNF783, ZNF787, CTNNA1, PTGDR, APRT, ZNF79, HBB, KDSR, TNFRSF21, APC2, REEP4, PNLIPRP2, ABHD6, MINDY1, CCNC, SPRED2, FZD2, SNHG20, ANK2, PRX, DAXX,
ARMC8, DUSP3, AKR1C1, DEGS1, BUB1, ZNHIT6, ARHGAP33, RNMT, GNPDA1, GSTZ1, ACO2, GNB1, ASPN, HES1, ELAVL1, HAVCR1, ATXN7L1, ERG28, NREP, COPB2, IGF1R, NPEPL1, BMP7, ITCH, DTNA,
DUSP1, GLRX, CLEC7A, HEATR1, DBP, AKTIP, IGFALS
